FBXO42
Homo sapiens, CM4AI KOLF21J CRISPRi Gene Perturbation Atlas, Harmonizome

Up-regulated genes (214):
ACKR3, ADGRA1, ADGRA2, ANGPTL8, ANKRD18B, ANKRD40, APOA1, APOC2, APOL1, APOL3, AQP5, ARFIP1, ARHGEF7, ARSF, ASB17, ATAT1, ATP13A2, AZIN2, BIN2, BSPRY, BTNL9, C10orf105, C10orf67, C12orf71, C1QTNF2,
C21orf140, C3orf80, C6orf118, C8orf74, C9orf50, CA5A, CA7, CALML6, CCNJ, CCR9, CD160, CD274, CD79A, CDS2, CELF3, CFC1, CFH, CLEC19A, CNTLN, COL20A1, COPZ2, CPO, CRX, CRYBB3, CSF1R,
CTR9, CTRL, CTSF, CTXN2, CTXND2, CYBB, CYP2D6, CYSLTR1, DAB1, DCAF12L2, DEF8, DEFB131B, DHRS7, DMRTC2, DRC7, DSPP, ECE2, EDN1, EFCAB3, EMD, EPB42, EPHB4, ERVFRD-1, EVI2A, FABP9,
FAM177B, FAM221B, FAM237B, FGL2, FNDC8, FOXN3, GATA1, GCOM1, GFY, GH1, GMIP, GOLGA6L4, GOLGA8R, GP2, GPR132, GPR55, GRIN3A, GSC, GSTM5, H2BC12L, HCRTR2, HES3, HRCT1, HTRA4, IL36R,
INTS6L, IP6K3, ITGAD, ITGB3, ITGB4, KEL, KHDC3L, KIF15, KLK14, KRT13, LCN10, LIN37, LPO, LPP, LRRC14B, LRRC49, LRTM3, LTF, LY6G6C, LYLDT1, LYNX1, MAGIX, MAPK11, MAST3, MBOAT4,
MPP4, MRC2, MRLN, MYBPC3, MYO1G, NAALADL2, NAPSA, NCEH1, NEUROD2, NKX2-4, NLE1, NLRP14, NPPC, NR5A1, NTN5, NUTM1, OC90, OLIG1, OPRK1, OR10H5, OR13G1, OR52E6, OR7A17, P2RX2, PARP9,
PATE2, PCDH9, PCDHGA4, PDE7B, PELO, PFKP, POU2F3, PROP1, PRSS21, PTPN20, RALYL, RASGRF2, RHEX, ROPN1, SALL4, SAMD5, SDS, SEC14L4, SERPINB3, SIX2, SLC22A9, SLC45A2, SLC47A2, SLC4A1, SLC6A2,
SLC6A3, SLC7A13, SMIM1, SMIM43, SOSTDC1, SPAAR, SPG7, SPINK4, SPRN, SRPX, SULT6B1, SYNGR2, TACSTD2, TCHH, TEPSIN, TF, THBD, TMEM132E, TMEM170A, TMEM217, TMEM269, TMEM276-ZFTRAF1, TMPRSS13, TUBA4B, UBIAD1,
UPK3B, USP17L7, VSX2, XCL1, XCL2, YIPF7, ZBTB22, ZMYND10, ZMYND8, ZNF235, ZNF593OS, ZNF648, ZNF761, ZNF98
